# Hormone Requires Brg1-Mediated Deposition GSE83785 1

Organism: Homo sapiens
Source: Enrichr library RNAseq Automatic GEO Signatures Human
Set type: genes differentially expressed between conditions of a GEO RNA-seq study

Up-regulated or higher (250):
AC000367.1, AC005042.2, AC005086.3, AC009022.1, AC010970.2, AC127070.1, ACAP1, ADAMTS13, ADCY9, AHSA2P, AL023806.1, AL162151.3, AL589743.1, ALDH8A1, AMDHD1, ANKH, ANKRD30BL, ANKRD36, ANKRD36B, ANKRD36C, AP000347.2, AP000769.1, ASPG, B3GALT2, CACNA1A,
CAPS, CCDC150, CCDC180, CCDC183, CCDC40, CCL16, CCNL2, CDC42EP3P1, CENATAC, CFAP69, CH17-232I21.1, CH17-431G21.1, CRELD2, CROCC, CROCCP2, CSAD, CSKMT, CTB-159G17.4, CTCFL, CTD-2192J16.17, CYP3A5, CYP4A22, CYSLTR1, DACT3, DDX11L1,
DIP2C-AS1, DNM1P47, DOCK1, EGLN3P1, EIF3FP1, ELOA3P, EPHA3, ERVW-1, FAM106A, FAM227A, FAM228B, FEZF2, FLNA, FOXB2, FOXF2, GADL1, GHRL, GJA1P1, GOLGA8B, GREM1, GSG1, GSG1L, GSTT1, H1-4, H1-5,
H2AC17, H2AC18, H2AC20, H2AC7, H2BC15, H2BC26, H2BC5, H2BC9, H3C13, H3C14, H3C15, H3C2, H3C3, H3C4, H4C11, H4C14, H4C4, H4C5, HERC2P2, HERC2P3, HLA-V, HNRNPRP1, HS3ST4, HSF4, IGFL4,
ITGA11, KIFC2, KIFC3, KIR3DX1, KLRD1, KRABD2, LDHAL6CP, LRRC45, LY6G5B, MALL, MAMDC4, MC1R, MDM4, MELTF, METTL21AP1, MGAT4C, MPV17L, MRNIP, MSH5, MST1, MTA1, MTRNR2L1, MTRNR2L10, MTRNR2L11, MTRNR2L12,
MTRNR2L13, MTRNR2L4, MTRNR2L6, MTRNR2L7, MTRNR2L8, MXD3, MYH7B, MYO15B, MZF1, NBPF11, NDUFB1, NEGR1, NEIL1, NINL, NOVA2, NRSN1, NSUN5P1, NUS1P1, OBSL1, OFD1P17, OGFR, OR52E8, PABPC1L, PAQR6, PCBP2P1,
PHB1P6, PIGL, PILRB, PITX1, PKD1P6, PLCG2, PLEKHM1P1, PLLP, PLXDC1, POLD1, POU3F3, POU5F1P5, PPEF2, PPP1R26P1, PROB1, PTCH2, RECQL4, REXO1L1P, RGPD5, RHBDL1, RILPL1, RIMBP3C, RNF207, RNY4P13, RP1-76C18.1,
RP11-1021N1.1, RP11-1023L17.1, RP11-1113L8.6, RP11-124L9.2, RP11-1348G14.6, RP11-192H23.4, RP11-22C11.1, RP11-2J18.1, RP11-307A17.2, RP11-351I24.3, RP11-393I2.2, RP11-397P13.6, RP11-451F14.1, RP11-460N20.3, RP11-473O4.1, RP11-506H20.2, RP11-646I6.3, RP11-665C16.1, RP11-680E19.1, RP11-823P9.3, RP13-104F24.1, RPAP2, RPL32P3, S1PR3, SACK1A,
SDHAP1, SDHAP2, SH2B1, SKOR2, SLC1A6, SLC28A2, SLC71A3P, SMARCE1P1, SMG1P1, SMG1P3, SMG1P5, SP8, SPC24, SPN, ST3GAL2, STAG3L3, STAG3L5P, STUM, SULT1C2, TMEM107, TMEM45A, TNFRSF9, TRIM52, TRIM72, TRO,
TYRO3P, UBAP1L, UBE2CP1, UBXN11, USP32P1, WDR27, WDR74, WDR90, WTIP, XYLT2, ZACN, ZC3H11D, ZFHX3, ZIC5, ZMAT5, ZNF160, ZNF277, ZNF354B, ZNF460, ZNF471, ZNF519, ZNF716, ZNF767P, ZNF83, ZNF850

Down-regulated or lower (250):
PPP6C, CYB5R1, MARCHF5, POLR2B, PPIA, MTCH1, TSR2, HS1BP3, PSME3, PAIP1, KPNA2, GAGE12J, COPZ1, SMARCA1, ADIRF, KGD4, ARPC3, POLR2K, DIABLO, ZFAND3, CAPZB, SPG21, COASY, FMOD, ATP6V1D,
H4C9, PSME1, POLE3, PTP4A1, PIGS, RNF103, KMO, NQO1, SKP1, USP14, MT-ND4L, CSTF2T, COMT, RPS3A, MAP1LC3B, HNRNPD, CRTAP, NIFK, DAZAP2, PITPNB, MRPS35, NPTN, HTATSF1, VPS35, MRPL50,
RNPEP, SEC31A, CSNK2B, MT-ND4, PITPNA, MGST1, GLMP, SLC71A2, PRKAG1, AGR2, ECH1, CETN2, PLBD2, GBA1, PIP, CAP1, EMC4, TMEM62, MRPL37, PEBP1, SNRPC, SLC35D2, MRPS6, QARS, IPO7,
SLC25A13, IFITM2, P4HB, ST13, HIBADH, TAF7, APLP2, PRPF19, EIF3J, TTC1, PHYH, FKBP1A, APMAP, ATP5F1C, COPS4, PABPC1, LTAP1, PCBP1, COQ10B, NPC2, GART, KDELR1, ARL1, MLEC, GRAMD2B,
PRR13, ITM2B, RP2, ALDH3B2, CCNK, GABARAP, FTH1, BZW2, SAP18, GPNMB, MT-ND3, LAPTM4A, GDE1, RAB7A, DEPTOR, RAB14, FUCA2, PGRMC2, ATP5PB, BAG6, RPL4, TTC19, EIF3H, ARCN1, MANBA,
MORF4L1, COL1A1, ATP5F1B, FTL, TPP1, DSTN, TM7SF3, DHFRP1, PYURF, PON3, XRCC6, TMEM86A, DHX36, EIF4EBP2, VEGFB, NCOA4, LARS1, C5orf22, EIF4E2, SUCLG1, MT-ND2, DSG2, SUPT4H1, MDH1, HNRNPUL1,
HMGN2, EPHX1, HADHB, RPS13, CCT8, XRCC5, TFG, PCDHGC3, MT-CO2, TOR1AIP1, COXFA4, ANO10, WASHC5, YWHAZ, CSDE1, UBE2Q1, BCAM, MATR3, SCARB1, UBE2L3, RNF38, MAP2K3, MRPL13, NACA, EI24,
PITRM1, MT-ATP6, B2M, NEU1, PPP2R2A, CRABP2, DLST, CCT2, MYADM, SLC39A6, MRPL44, DCAF12, PIGT, RPS2P46, SERPINA1, SLAIN2, MT-CO3, TOMM20, PGD, EMC7, GNS, ATP5PO, TMBIM6, LSM1, RAB11A,
C6orf132, EFTUD2, MAPRE1, GNG5, WBP2, CAPRIN1, S100A11, TXNDC9, CAPZA1, RNF185, RPL9, MRPL45, CSTB, PDIA3, MATN3, RTN4, EIF3E, UBE2V1, RHOA, ALDH9A1, DERL1, ERGIC1, HMCES, VPS33A, MAGED2,
ANXA5, GNPDA1, SYNCRIP, ZNF639, COX6B1, NONO, SF3B3, KPNA1, LDOC1, CCT4, EMC3, VSIG10L, SELENOP, PIP4K2C, EIF3I, YWHAB, MSMO1, RPL19, SPPL3, CANX, VAPB, ATP5F1A, IARS2, CFL2, TXNL1

Study: GSE83785
